Organism: Homo sapiens
Source: Enrichr library LINCS L1000 Chem Pert
Set type: genes differentially expressed after treatment with a drug or compound
Resource: https://clue.io/

Up-regulated or higher (22):
ADH5, APOC4, ARHGAP28, ASGR2, BATF, BRCA2, CA12, CACYBP, CBFA2T2, CCDC144A, CLCN7, CNTN1, DDX19A, DSG2, EPOR, IGFBP1, MELK, NAXD, NOTCH1, PHGDH, PLS1, PTK2B

Down-regulated or lower (13):
APEH, IL16, WNT7A, BBS4, ADRA1A, ZSCAN16, CFLAR, ZSCAN12, HOXB8, ATP2B1, FEV, WSB2, WASHC3

Gene list: CPC016 HT29 6H-y 134-10.0
